# CPC006 EFO27 6H-BRD-K73261812-10.0

Organism: Homo sapiens
Source: Enrichr library LINCS L1000 Chem Pert
Set type: genes differentially expressed after treatment with a drug or compound
Resource: https://clue.io/

Up-regulated or higher (93):
- PPP1R14B (protein phosphatase 1 regulatory inhibitor subunit 14B)
- SNCA (synuclein alpha)
- IGFBP1 (insulin like growth factor binding protein 1)
- ASB4 (ankyrin repeat and SOCS box containing 4)
- KIF2C (kinesin family member 2C)
- SEC22B (SEC22 homolog B, vesicle trafficking protein)
- ATF7IP (activating transcription factor 7 interacting protein)
- GRID2 (glutamate ionotropic receptor delta type subunit 2)
- ATF4 (activating transcription factor 4)
- GTF2E2 (general transcription factor IIE subunit 2)
- AGPAT4 (1-acylglycerol-3-phosphate O-acyltransferase 4)
- BAG4 (BAG cochaperone 4)
- CYP3A43 (cytochrome P450 family 3 subfamily A member 43)
- DNAH9 (dynein axonemal heavy chain 9)
- DNAJB4 (DnaJ heat shock protein family (Hsp40) member B4)
- PHKB (phosphorylase kinase regulatory subunit beta)
- ACTG1 (actin gamma 1)
- CPA4 (carboxypeptidase A4)
- HRC (histidine rich calcium binding protein)
- HEMK1 (HemK methyltransferase 1, mitochondrial release factors N(5)-glutamine)
- ANK2 (ankyrin 2)
- HNRNPUL2 (heterogeneous nuclear ribonucleoprotein U like 2)
- NMT1 (N-myristoyltransferase 1)
- RBM15B (RNA binding motif protein 15B)
- CPS1-IT1 (CPS1 intronic transcript 1)
- OPLAH (5-oxoprolinase, ATP-hydrolysing)
- OR10J1 (olfactory receptor family 10 subfamily J member 1)
- ATP11B (ATPase phospholipid transporting 11B (putative))
- ATP6V0E1 (ATPase H+ transporting V0 subunit e1)
- CDKN1B (cyclin dependent kinase inhibitor 1B)
- ATP2C1 (ATPase secretory pathway Ca2+ transporting 1)
- GATA3 (GATA binding protein 3)
- DR1 (down-regulator of transcription 1)
- GOLGA1 (golgin A1)
- KBTBD2 (kelch repeat and BTB domain containing 2)
- ACTN4 (actinin alpha 4)
- HSD17B11 (hydroxysteroid 17-beta dehydrogenase 11)
- RRP8 (ribosomal RNA processing 8)
- FUBP1 (far upstream element binding protein 1)
- JUN (Jun proto-oncogene, AP-1 transcription factor subunit)
- DECR1 (2,4-dienoyl-CoA reductase 1)
- TRIM13 (tripartite motif containing 13)
- ADH5 (alcohol dehydrogenase 5 (class III), chi polypeptide)
- EPOR (erythropoietin receptor)
- ATP2B2 (ATPase plasma membrane Ca2+ transporting 2)
- CPS1 (carbamoyl-phosphate synthase 1)
- ASRGL1 (asparaginase and isoaspartyl peptidase 1)
- CEP83 (centrosomal protein 83)
- MNAT1 (MNAT1 component of CDK activating kinase)
- FAM149B1 (family with sequence similarity 149 member B1)
- CCHCR1 (coiled-coil alpha-helical rod protein 1)
- COPS8 (COP9 signalosome subunit 8)
- ARRB2 (arrestin beta 2)
- IKBKB (inhibitor of nuclear factor kappa B kinase subunit beta)
- EN2 (engrailed homeobox 2)
- GAA (alpha glucosidase)
- CHRM3 (cholinergic receptor muscarinic 3)
- RETREG2 (reticulophagy regulator family member 2)
- PPP1R7 (protein phosphatase 1 regulatory subunit 7)
- GABRA6 (gamma-aminobutyric acid type A receptor subunit alpha6)
- CCDC15 (coiled-coil domain containing 15)
- ETNK1 (ethanolamine kinase 1)
- MAIP1 (matrix AAA peptidase interacting protein 1)
- ERLIN1 (ER lipid raft associated 1)
- GYPA (glycophorin A (MNS blood group))
- CCL17 (C-C motif chemokine ligand 17)
- GBE1 (1,4-alpha-glucan branching enzyme 1)
- PTPRF (protein tyrosine phosphatase receptor type F)
- REX1BD (required for excision 1-B domain containing)
- BID (BH3 interacting domain death agonist)
- LARP1 (La ribonucleoprotein 1, translational regulator)
- CMAS (cytidine monophosphate N-acetylneuraminic acid synthetase)
- SYNGR3 (synaptogyrin 3)
- CAPN1 (calpain 1)
- C2CD5 (C2 calcium dependent domain containing 5)
- MTERF3 (mitochondrial transcription termination factor 3)
- MAPKBP1 (mitogen-activated protein kinase binding protein 1)
- CRHR2 (corticotropin releasing hormone receptor 2)
- APOE (apolipoprotein E)
- MACROH2A1 (macroH2A.1 histone)
- ITPK1 (inositol-tetrakisphosphate 1-kinase)
- ATP2A3 (ATPase sarcoplasmic/endoplasmic reticulum Ca2+ transporting 3)
- MAP4K5 (mitogen-activated protein kinase kinase kinase kinase 5)
- CUL5 (cullin 5)
- HCN2 (hyperpolarization activated cyclic nucleotide gated potassium and sodium channel 2)
- ELAVL1 (ELAV like RNA binding protein 1)
- DENND3 (DENN domain containing 3)
- RRP1B (ribosomal RNA processing 1B)
- CSTF1 (cleavage stimulation factor subunit 1)
- KIF5C (kinesin family member 5C)
- ADCY2 (adenylate cyclase 2)
- CDHR1 (cadherin related family member 1)
- MTCL1 (microtubule crosslinking factor 1)

Down-regulated or lower (57):
AASS ACAA2 ADRA1A ANO10 APOC1 BAD BRAP CD247 CLTB COL4A3 COPB2 CPNE6 CYLD DBP DPYD DSN1 DVL3 EHBP1 FZD7 GABBR2 GOSR1 GPR88 GUCY1B1 ID3 ID4
IFT81 IL16 IRF1 ITCH KCND3 KCNJ12 KIF17 KLHL21 MLEC NPHS1 NPTN NR0B1 NR0B2 PATJ PHGDH PIMREG PMAIP1 PRPF18 PYY RASGRP2 TAX1BP3 UBE3C UTP25 WASHC3 ZNF783
ZNF787 ZNF79 ZNF862 ZNHIT2 ZNHIT3 ZNHIT6 ZSCAN12
